# PLEKHH1

Organism: Homo sapiens
Source: Harmonizome dataset LINCS L1000 CMAP CRISPR Knockout Consensus Signatures
Set type: gene perturbation
Association: gene-gene associations by differential expression of gene A following perturbation of gene B
Measurement: gene expression by L1000 assay

pleckstrin homology domain containing, family H (with MyTH4 domain) member 1.  (NCBI Entrez Gene Database, 57475)

Increased expression (250):
S100A8, KRT19, RPS4Y1, NFKBIE, CRIP1, PRR7, SERPINB5, EREG, TLCD3A, SQLE, LTF, CA12, ALDH1A1, ALCAM, THBS2, ASPH, RARRES1, CTSZ, KRT23, EIF1AY, PERP, RGCC, TNFAIP8, LYZ, AKR1C3,
CSTA, CRYBG1, PCNA, TSPYL5, SOX9, ST6GAL1, MMP7, LOXL1, F12, GABRP, PROM1, SORL1, BBOX1, CST6, ALDH3A1, SINHCAF, PLBD1, IDH2, FMO3, LEPR, GATM, S100A9, EMX2, ELN, PUF60,
FOXC1, TMPRSS4, COMP, MYO5C, ASPN, CYB5R2, GLUL, CP, UGT2B28, GPX2, H1-2, FABP4, INHBA, POSTN, NEBL, MLF1, POLR2D, VCAM1, AK4, PLCB1, TNFAIP3, HEBP2, SLC3A1, HOXA10, SCRG1,
MFAP5, AREG, TMEM231, RNF130, HNMT, ADH1B, MYB, KDM5D, ELANE, IMPA2, IARS2, SDC1, GAL, MAP7, MREG, ANG, ANXA4, VTCN1, IGFBP2, MDFIC, ASRGL1, CHRDL1, ALDH2, SPON1, HMGCS2,
IL7, CD163, DCK, CCL19, ZDHHC13, METRN, CLDN10, NMU, SMAD7, TBC1D1, KRT15, GPSM2, CYB5A, DEFB1, ST14, LCN2, SPA17, BPGM, INSIG2, SMAGP, STK26, TGM2, TPD52, TMEM45A, PLN,
ACSM3, SNRPB, PAPSS1, MGP, CFH, MAN1A1, MCOLN1, GMDS, FGFR3, BMP4, GRB14, KHDRBS3, STEAP1, SULF1, PTGFR, PTGIS, LACTB2, ZNF22, BLNK, HMGA1, TOX3, FXYD2, BMAL2, TM4SF4, SELENOT,
CRABP2, ANPEP, HNRNPA0, BSPRY, AKR1C2, POU2AF1, SELENOP, NXT2, FPGS, CDC42, UPK1B, MSMO1, CHI3L1, ACVR2A, TMT1A, SH3BGRL, SRC, ELP5, IL1R1, BGN, RSL24D1, CRK, TMEM176B, AGT, PLCG2,
PRKCB, COMMD8, FCER1A, ABHD10, POLDIP2, PLSCR1, F5, TMEM47, AZGP1, CRIP2, SDC2, PDZK1, PSMD14, NT5E, TACSTD2, ATP6V0E2, EHF, LGALS4, SLC14A1, DIPK1A, CCNC, FGB, HMGB1, COXFA4L2, CALB1,
TCEA1, ETNK1, ADAMDEC1, G6PD, CDC20, SLC4A4, MKKS, TMEM243, MCUB, MBD2, AZF1, TNFAIP6, PCCB, B3GALNT1, HSPA14, CTSK, LY6D, MYRF, AUTS2, YWHAB, FGFR1, RBM3, CASP4, DDX3Y, ZNF706,
OAT, DHRS3, ACAT2, ICA1, ACTN1, CEL, TFEC, ARHGAP32, TPD52L1, CA2, TRMT112, GTF3A, CIAO3, SLC6A8, BTF3P11, SOX2, PLEKHA1, BHLHE41, AKR1A1, AEBP1, H1-0, NDUFV2, GAS6, GCA, PSMB1

Decreased expression (250):
XIC, ADI1, DLK1, MEF2C, BASP1, LGALS3BP, CDKN1A, HSPB8, NID1, NR4A2, RB1, RCBTB2, CKM, NAV2, MYBPC1, NEFH, DNAJA3, RELB, CD55, TTN, RGS4, PEG10, WARS1, ZNF106, MYL1,
NID2, ACTA1, TNNC1, TBX3, ID3, IRS2, ENO3, NR4A1, KLHL41, TFPI2, RTN2, ZNF160, SLN, BEX3, MYH10, ATP2A2, VEGFA, TNNC2, CAPN3, CXCL13, RHOBTB3, IFIT2, GBP2, GREB1, MYL2,
PIEZO2, GBP1, MAF, PFKM, IFI6, ARG2, TNFSF10, CX3CR1, GPRC5A, ISG15, AKR1B1, MYBPC2, DYSF, NEFM, TNFRSF10B, EGR3, DMD, MIR22HG, MLPH, ZNF721, SIRT3, FRS2, ASS1, CTH, LOXL2,
MYL11, CCNA2, NPIPB3, GJA1, NOTCH2NLA, IL32, OLFM1, CNTN1, CSRP3, ATP2A1, CDKN1C, TPM3, DLX2, CASP10, ID1, DMBT1, LPAR6, TNNT1, CGA, MDM2, NEAT1, SCO2, MYL4, PLK2, STK10,
MTF2, MYOT, SNAP25, MYOZ2, ESYT1, CHP1, SVIL, AVPI1, DUSP5, PIK3CD, KRT17, SIK1, IL6, MB, TPP1, EGR2, MKNK2, RET, LRP4, CCP110, VAMP1, SFTPA2, SMC1A, IKBKE, EPB41L3,
OLFML2A, ITM2A, PEG3, ACTN2, ELOVL5, SV2B, P3H2, ADGRF5, FBXW12, TNNI1, PRR11, NKX2-1, TNNI2, SLC26A2, GTF2H2B, MAST4, APOBEC2, STAB1, AIM2, SLC2A3, CH25H, FOSB, SMPX, MXRA7, TIMM22,
HBEGF, PADI2, PGGHG, LRRN3, MEG3, JAM3, GGT1, SIDT2, AMPD1, MYOF, ARMCX3, THBS1, CD320, COL15A1, ADCY9, CAV1, CD4, DNAJB6, SGK1, NOTCH1, EDNRA, STX16, BST2, RNF167, SLC26A3,
IFIT3, CASQ2, PYGM, TFF3, RPS6KA5, ATP8B1, RGS1, HLA-DQA1, NVL, FBN2, BDH2, MPRIP, MYH8, PLD3, SGCG, SORD, ACO2, IFIT1, PAEP, COL4A1, PACSIN2, ECM1, DYNLL1, SKIC3, LPCAT1,
PPM1F, CRISPLD2, ITM2B, CD36, ITPR3, CELSR2, ATXN7, HPSE, SLC7A5, PLAT, RCAN1, POLR1B, PPBP, AMOTL2, NPTX1, DCLK1, SAMD4A, CDKN1B, SLC17A6, OGN, ABCA1, RAPGEF2, APOLD1, SFTPB, MBOAT7,
CREBBP, GIMAP4, ATP8A1, CALCA, SECISBP2L, AVIL, MYL6B, COL4A5, FOXO1, RPS27L, AKAP10, ITPKB, TCIM, SH2B3, DIP2A, FYB1, NFAT5, ZMAT3, CADM1, UBE2D1, APLNR, SUCLA2, UBR4, SARAF, EDNRB

Link: https://ncbi.nlm.nih.gov/gene/57475
